# fulvestrant-4462

Organism: Homo sapiens
Source: Harmonizome dataset CMAP Signatures of Differentially Expressed Genes for Small Molecules
Set type: small molecule perturbation
Association: gene-small molecule associations by differential expression of gene following small molecule perturbation
Measurement: gene expression by microarray

Increased expression (97):
EPHA5 ADRA1D EPS8L1 SPATA1 CYP2D6 FRZB GADD45GIP1 SCUBE3 GAB1 CXXC4 INHBA OGA MMP3 IRF4 HAO2 FLJ11710 ERC2-IT1 SEMA6B LINC02249 SLC48A1 SPAG8 HEXIM1 RAB3GAP2 DNAI4 TPM3
PRIM2 TTLL4 DACH1 MED25 GAP43 AKAP4 TRIM14 ADD2 SLC45A2 XYLB ZFYVE9 PFKFB2 PIGR PELI2 PVT1 CAMK4 GATA3 SEMA6D LINC00312 GPLD1 PTGIS TRIM33 UCP1 NPTX1 ATP6V0A2
HOXB3 NPTX2 ITGB1 RBFOX2 PLXNA2 CCL19 DNPH1 CACNB1 PRKG1 EFHC2 LEPR NPY2R PTCH1 KRT19P2 AKAP8L LRP4 PALM ERGIC3 GADD45G PKP4 CD300C ALMS1 TCN2 H4C6 VPS50
PODNL1 PTN MTRF1L ADCK2 CSNK1G1 FGB ETS1 TBC1D8 KIF1A TRMT44 PRDX2 PDE4DIP SPTBN5 EXOC6B PCSK2 RABGAP1L PLK3 FLT1 PPP2R2B SMPD2 SSX3 APC2

Decreased expression (99):
LMCD1, C6orf47, ADGRB2, IQSEC2, SLC35F6, SUGCT, ZNF74, ARMCX2, RPGRIP1L, NUS1P3, SAMSN1, DNM1, PHGDH, PKN1, ZNF528, IFIT3, CNTNAP1, KMT5A, GPR39, HOXA6, ADAM15, CEMIP, DNAL4, PFKFB4, ACADS,
LIME1, LSM14B, SPTBN2, POMT2, BAK1, ACTG2, PLEKHO1, CNTN1, UBXN6, COL9A3, CWF19L1, USP18, DRC4, TLR1, PRB3, TRPV6, IFI6, PLD3, BAP1, TCEAL2, THRB, FBXL7, MX1, TRABD, FRMD1,
RNF43, GTF2A1, HOXB9, MON1B, ZNF711, BMP4, A1CF, SMO, AOC2, DDN, SH3GLB2, KIAA0319L, SETD1A, ZNF573, CCNO, PENK, EDC4, CFAP45, PLSCR2, SPINK5, ZNF639, BAHCC1, NPFFR1, ATAD5, MTCP1,
FZD8, MT1M, ZNF76, P3H2, GAS2, SIRT2, LHPP, INPP5J, ZFHX3, RAC3, CLUHP3, TUBA3C, ZNF358, XPC, CINP, CDK9, LYPD3, SLC66A1, STK16, H4C4, WNT16, CCDC85C, AURKC, MRNIP
